Organism: Homo sapiens
Source: Harmonizome dataset LINCS L1000 CMAP Signatures of Differentially Expressed Genes for Small Molecules
Set type: small molecule perturbation
Association: gene-small molecule associations by differential expression of gene following small molecule perturbation
Measurement: gene expression by L1000 assay

Increased expression (85):
- 1060P11.3
- ABHD4 (abhydrolase domain containing 4, N-acyl phospholipase B)
- ADO (2-aminoethanethiol dioxygenase)
- AKR1C1 (aldo-keto reductase family 1 member C1)
- AKR1C2 (aldo-keto reductase family 1 member C2)
- AKR1C3 (aldo-keto reductase family 1 member C3)
- ALDH3A2 (aldehyde dehydrogenase 3 family member A2)
- ALOX5 (arachidonate 5-lipoxygenase)
- ASAH1 (N-acylsphingosine amidohydrolase 1)
- BCL2L1 (BCL2 like 1)
- BCL6 (BCL6 transcription repressor)
- CCL2 (C-C motif chemokine ligand 2)
- CDKN1A (cyclin dependent kinase inhibitor 1A)
- CEBPB (CCAAT enhancer binding protein beta)
- CELF2 (CUGBP Elav-like family member 2)
- CFB (complement factor B)
- CNDP2 (carnosine dipeptidase 2)
- CX3CL1 (C-X3-C motif chemokine ligand 1)
- CXCL6 (C-X-C motif chemokine ligand 6)
- DNAJB9 (DnaJ heat shock protein family (Hsp40) member B9)
- EGR2 (early growth response 2)
- ELF3 (E74 like ETS transcription factor 3)
- FCMR (Fc mu receptor)
- FGG (fibrinogen gamma chain)
- FLNA (filamin A)
- GABRE (gamma-aminobutyric acid type A receptor subunit epsilon)
- GBP1 (guanylate binding protein 1)
- GDF15 (growth differentiation factor 15)
- GLUL (glutamate-ammonia ligase)
- GSTM3 (glutathione S-transferase mu 3)
- GSTT1 (glutathione S-transferase theta 1)
- H2AC6 (H2A clustered histone 6)
- H2BC21 (H2B clustered histone 21)
- H2BC5 (H2B clustered histone 5)
- H3C10 (H3 clustered histone 10)
- HMOX1 (heme oxygenase 1)
- ID1 (inhibitor of DNA binding 1)
- IER5 (immediate early response 5)
- IFITM1 (interferon induced transmembrane protein 1)
- IGFBP3 (insulin like growth factor binding protein 3)
- IL32 (interleukin 32)
- ILK (integrin linked kinase)
- LDOC1 (LDOC1 regulator of NFKB signaling)
- LEF1 (lymphoid enhancer binding factor 1)
- LGALS3BP (galectin 3 binding protein)
- LGALS8 (galectin 8)
- LTB (lymphotoxin beta)
- MAFF (MAF bZIP transcription factor F)
- MBNL2 (muscleblind like splicing regulator 2)
- MEIS3P1 (Meis homeobox 3 pseudogene 1)
- MMP7 (matrix metallopeptidase 7)
- MSX2 (msh homeobox 2)
- NAMPT (nicotinamide phosphoribosyltransferase)
- NFKBIA (NFKB inhibitor alpha)
- OPN3 (opsin 3)
- OXA1L (OXA1L mitochondrial inner membrane insertase)
- PDZK1IP1 (PDZK1 interacting protein 1)
- PEX11A (peroxisomal biogenesis factor 11 alpha)
- PPL (periplakin)
- PRKAR2B (protein kinase cAMP-dependent type II regulatory subunit beta)
- PRKCA (protein kinase C alpha)
- PSTPIP2 (proline-serine-threonine phosphatase interacting protein 2)
- PTGS2 (prostaglandin-endoperoxide synthase 2)
- RARRES1 (retinoic acid receptor responder 1)
- RSL1D1 (ribosomal L1 domain containing 1)
- RTN2 (reticulon 2)
- SCG5 (secretogranin V)
- SDC2 (syndecan 2)
- SELENBP1 (selenium binding protein 1)
- SIRT3 (sirtuin 3)
- SLC2A3 (solute carrier family 2 member 3)
- SLC5A6 (solute carrier family 5 member 6)
- SOD2 (superoxide dismutase 2)
- SPTSSA (serine palmitoyltransferase small subunit A)
- SQSTM1 (sequestosome 1)
- TBX3 (T-box transcription factor 3)
- TGFBI (transforming growth factor beta induced)
- TNFAIP2 (TNF alpha induced protein 2)
- TNFAIP3 (TNF alpha induced protein 3)
- TNFRSF21 (TNF receptor superfamily member 21)
- TPP1 (tripeptidyl peptidase 1)
- TXNRD1 (thioredoxin reductase 1)
- UTP14A (UTP14A small subunit processome component)
- YPEL5 (yippee like 5)
- ZFP36L1 (ZFP36 like 1 zinc finger CCCH-type)

Decreased expression (72):
ADGRG6, ANKRD36B, ARG1, ASF1B, ASPN, ATF5, AUTS2, BACE2, C2CD5, CCNA2, CD24, CDC25A, CEACAM6, CENPU, COX7B, DEPTOR, DLGAP5, EMP2, ETV1, EZH2, F2R, FANCI, FANCL, GALNT3, GALNT6,
GINS2, GLDC, H4C3, HAL, HMGB2, HOXC6, IGF1R, IL13RA2, KIF20A, MCM6, MELK, MKI67, MMP9, MYBL2, NDUFB2, NPR3, NREP, NT5DC2, PCLAF, PLK1, PRDX4, PRG2, PTPRZ1, RFC2, RGS1,
RGS13, RNASEH2A, RRM2, SCGB2A1, SEPHS1, SLC25A14, SMC4, SPP1, SPTBN1, ST3GAL6, ST6GALNAC2, STMN1, TBC1D31, TCF4, TCN1, TMSB15A, TOP2A, TRMT5, TSPAN13, WASHC4, ZEB1, ZWILCH

Gene list: BRD-K19220233_JNK-9L_LNCAP_24_h_0.37_um
